# AIRE

Organism: Homo sapiens
Source: Harmonizome dataset LINCS L1000 CMAP CRISPR Knockout Consensus Signatures
Set type: gene perturbation
Association: gene-gene associations by differential expression of gene A following perturbation of gene B
Measurement: gene expression by L1000 assay

autoimmune regulator. This gene encodes a transcriptional regulator that forms nuclear bodies and interacts with the transcriptional coactivator CREB binding protein. The encoded protein plays an important role in immunity by regulating the expression of autoantigens and negative selection of autoreactive T-cells in the thymus. Mutations in this gene cause the rare autosomal-recessive systemic autoimmune disease termed autoimmune polyendocrinopathy with candidiasis and ectodermal dystrophy (APECED). [provided by RefSeq, Jun 2012] (NCBI Entrez Gene Database, 326)

Increased expression (249):
MAGEA3, GNAS, SERPINA1, ALB, SIRT3, KRT15, IGFBP5, A2M, JCHAIN, CAV1, KRT14, SFRP1, POU2AF1, SLC16A1, COL6A1, FGB, PLS3, COL6A2, IFI16, CFI, FGG, MAGEA12, CHP1, CX3CL1, PGGHG,
ASPN, APOH, WNK1, HSPB1, HLA-DQA1, XPO7, MSX1, APOB, NID1, ANXA1, IKZF1, DEPP1, ARG2, STC1, ID3, MET, FGA, GEM, HSPA1A, CD93, CEACAM7, NCOA2, GBA1LP, MXI1, CSRP2,
STAT5B, C1S, VTCN1, EMP1, RGS5, MME, DEFB1, INSR, MST1, BTG3, ELMO1, GREM1, TTR, ORM1, SYNE3, SEC14L1, EIF5A, NETO2, PCK1, NRN1, KRT5, EGR1, LAMB1, CRABP1, GABRP,
MT1X, MXRA5, PKD1P1, SLC39A14, RREB1, BRD4, ITIH2, UBE2E3, CRABP2, R3HDM4, AIM2, SPON2, SELENBP1, NPIPA1, PRAME, C3, OLFM4, RCAN1, ANPEP, SERPINB9, NTRK2, FBLN1, CTSB, GRB7, INHBB,
LRRFIP1, ATP1B3, AEBP1, PEG10, CDK5RAP3, CRYBG1, MTUS1, PCOLCE, ADH1B, RAPGEF2, PLXND1, FOXO1, MZB1, MAGEA1, MMP11, NEAT1, ENAH, CAMK2N1, ENTREP1, AKR1B10, PSMF1, RGCC, TMEM176B, F3, ITIH3,
COL15A1, FABP1, SERPING1, FKBP5, PTGER3, PDHA1, PLXNA1, FLT1, GBP2, CD200, BHMT2, TGFB1I1, C1R, PER1, HSD11B2, SPINK1, CPB2, WDR45, GABRE, ENTPD1, BSG, KLF7, FKBP11, ASAP1, MDK,
ANKS1B, FGF9, KRT18, NAV2, ZFP36L2, RHCG, PDE4A, EGR3, APOA2, CCNA2, SPRR1B, DBN1, DNAJC2, GIMAP6, PTN, CHN1, ARNT2, STC2, CEACAM1, MT2A, MAGEA4, GIMAP4, NCOR2, CXCL10, YWHAE,
ERGIC2, ERAP1, SSX1, ARHGEF6, HEY1, FBLN2, ANO1, PFKFB3, EIF1AY, TMT1A, PI3, ALDH5A1, ZEB1, CNN3, TTC3, G0S2, TSPAN7, CIAO3, ADIPOR2, ISG20, SCPEP1, ATF3, PDE8B, AQP9, MKNK2,
EIF5B, IL27RA, KRT6B, CD53, PNMA8A, KLF13, YES1, TMX4, ARHGEF18, SLC6A14, PLTP, DDR2, LIMS1, PRKDC, ELK3, ZNF281, VEGFA, PLIN1, PCBP2, TIMP3, GSDMB, BMP2, LAMB3, HSPG2, KLF2,
SHC1, AOC3, LCP1, SEL1L, IVNS1ABP, GOLM1, LAIR1, PCDH17, CHST11, FABP4, HSP90B1, APOC3, PLAUR, MARF1, PLVAP, PLAU, CP, TCF7L1, UGT2B4, TBL1X, PNN, STXBP2, GPNMB, ALDOB

Decreased expression (250):
MAP7, S100P, SLC44A4, TNNT1, PROM1, TIMM22, TXNDC9, DNAJC12, PHACTR2, KCNE4, ADO, HOPX, GPM6A, KAZN, REEP1, SLC27A2, ME1, UGCG, MB, LYZ, ANXA3, GUSBP3, SSBP2, HBD, CDS1,
COG7, TTN, NEFH, TSPAN1, SH3YL1, LGALS1, PPP1R3C, PLA2G2A, PTPRN2, SLC4A4, MAP3K5, ATP8B1, TSPAN12, TMEM47, NAV3, ST6GALNAC5, ADAM28, HS3ST1, ZNF652, NPTX2, H2AC25, NTS, SPON1, GATA6, PRUNE2,
RTN2, ACTA1, TOX3, ARID4A, MYL1, PUDP, QPCT, DACH1, THBS1, CSTA, NPIPB3, CKM, SPAG16, DLK1, TFF1, DIXDC1, MNAT1, SLC38A6, NME5, PPM1H, SOSTDC1, RNASE1, PIN1, AQP3, MLF1,
AHI1, AGR2, LAMP5, KCND3, SF3B5, VAMP8, NOTCH2NLA, SKAP2, SLN, TRAPPC3, GALC, ENC1, TSPAN13, AHR, GUCY2C, LPAR1, AQP4, BASP1, GALNT3, BCAS1, IRX5, PDLIM3, MS4A6A, DES, PCSK1N,
CNR1, SPINK2, NR2F2, NIP7, TIMM9, TNNI1, THAP10, HNMT, ZNF91, NFATC3, FLRT3, ATP2B1, FJX1, PDE4D, DDX11, KRT10, PERP, RAB32, TPPP3, CRIP2, TCEAL1, ATP8A1, NPR3, SPAG1, BCL11A,
PLEKHF2, UQCR10, TBC1D8, FCER1A, ZNF468, ATP2C2, MYL11, BIN1, CYB5R1, CPVL, FGFR3, TNNC1, CHRNA1, ICA1, MEIS1, AKR1C3, TNNC2, GTF2H5, ITGAE, UPK1B, EDF1, PEG3, DAPK1, TMEM100, ERMP1,
ACYP2, CDC42, CREB3L1, AZI2, INSM1, PYROXD1, CRYM, H2BC5, TENT5A, EFNB2, PEX7, QKI, TIMM8B, PRG2, PSPH, SMC1A, PIR, SLC7A11, GUCY1B1, TMBIM4, ASRGL1, POLR2I, GLCE, PIP5K1B, TNNI2,
EPHB2, POLR2G, MYCL, KLK6, PIERCE1, CLU, RBFOX1, GSTT1, ACTC1, KLF3-AS1, TMEM231, NDNF, COL4A3, CMC2, ITM2A, PPM1D, SIVA1, PPP1CA, CXCL3, KLHL41, MSRB2, S100A4, B3GALNT1, MEG3, ACTN2,
CD1E, ANOS1, TCF21, PAPSS2, SELENOT, COMT, CHODL, RPS5, SLCO4C1, EMX2, ESRP1, COMMD8, GSTM3, CHGB, MATCAP2, ZNF593, MYOT, MANSC1, PYCARD, GTF2H3, ARHGEF28, SLC14A1, C3orf52, GNA14, NNMT,
SLC15A2, PTPRD, TRIM16, PRKCZ, ENO3, GPX2, SIX2, ZCCHC10, TSPAN6, TFEC, SNHG32, ZNF329, SMPX, MYBPC2, FGFR1, PDLIM5, GRHL2, YME1L1, PDGFRA, OSMR, ZNF226, CCL15, SPATA7, NPAS2, MYCN

Link: https://ncbi.nlm.nih.gov/gene/326
